CRCGN008_HEPG2_24H:M23
Homo sapiens, Harmonizome dataset Carcinogenome Chemical Perturbation Carcinogenicity Signatures

ampicillin 2.13 um perturbation at 24 h in HEPG2 (Carcinogenome)

Set type: small molecule perturbation
Association: gene-small molecule perturbation associations by differential expression of gene following small molecule perturbation
Measurement: gene expression by L1000 assay

Increased expression (43):
- NUDT9 (nudix hydrolase 9)
- INPP4B (inositol polyphosphate-4-phosphatase type II B)
- MLLT11 (MLLT11 transcription factor 7 cofactor)
- STIMATE (STIM activating enhancer)
- BACE2 (beta-secretase 2)
- SQOR (sulfide quinone oxidoreductase)
- UBQLN2 (ubiquilin 2)
- IKBKE (inhibitor of nuclear factor kappa B kinase subunit epsilon)
- CIAO3 (cytosolic iron-sulfur assembly component 3)
- BIRC2 (baculoviral IAP repeat containing 2)
- PLSCR1 (phospholipid scramblase 1)
- KCNK1 (potassium two pore domain channel subfamily K member 1)
- CASP2 (caspase 2)
- MAP7 (microtubule associated protein 7)
- SRC (SRC proto-oncogene, non-receptor tyrosine kinase)
- ADAT1 (adenosine deaminase tRNA specific 1)
- BPHL (biphenyl hydrolase like)
- MRPL58 (mitochondrial ribosomal protein L58)
- RNF123 (ring finger protein 123)
- SIRT3 (sirtuin 3)
- EPHA3 (EPH receptor A3)
- ZNF589 (zinc finger protein 589)
- CHRNA9 (cholinergic receptor nicotinic alpha 9 subunit)
- GPATCH8 (G-patch domain containing 8)
- TKFC (triokinase and FMN cyclase)
- TNFRSF11B (TNF receptor superfamily member 11b)
- STXBP2 (syntaxin binding protein 2)
- TRIM13 (tripartite motif containing 13)
- CSF3R (colony stimulating factor 3 receptor)
- IKZF1 (IKAROS family zinc finger 1)
- ADAM28 (ADAM metallopeptidase domain 28)
- DEF8 (differentially expressed in FDCP 8 homolog)
- TUBGCP4 (tubulin gamma complex component 4)
- UGT2B28 (UDP glucuronosyltransferase family 2 member B28)
- ETNPPL (ethanolamine-phosphate phospho-lyase)
- SLC5A1 (solute carrier family 5 member 1)
- MRPL30 (mitochondrial ribosomal protein L30)
- MAPKAPK5 (MAPK activated protein kinase 5)
- BRAF (B-Raf proto-oncogene, serine/threonine kinase)
- AP1AR (adaptor related protein complex 1 associated regulatory protein)
- CDK5RAP2 (CDK5 regulatory subunit associated protein 2)
- NPRL3 (NPR3 like, GATOR1 complex subunit)
- POLDIP2 (DNA polymerase delta interacting protein 2)

Decreased expression (24):
- LDHD (lactate dehydrogenase D)
- CCNB2 (cyclin B2)
- TLCD3A (TLC domain containing 3A)
- PCNA (proliferating cell nuclear antigen)
- C2CD5 (C2 calcium dependent domain containing 5)
- GNAS (GNAS complex locus)
- ETS1 (ETS proto-oncogene 1, transcription factor)
- ZNF586 (zinc finger protein 586)
- PKIG (cAMP-dependent protein kinase inhibitor gamma)
- SCARB1 (scavenger receptor class B member 1)
- OXA1L (OXA1L mitochondrial inner membrane insertase)
- CD58 (CD58 molecule)
- PSMD2 (proteasome 26S subunit ubiquitin receptor, non-ATPase 2)
- ITGB1BP1 (integrin subunit beta 1 binding protein 1)
- CDC25B (cell division cycle 25B)
- DDIT4 (DNA damage inducible transcript 4)
- LSM5 (LSM5 homolog, U6 small nuclear RNA and mRNA degradation associated)
- CASP7 (caspase 7)
- FBXL12 (F-box and leucine rich repeat protein 12)
- GOLGA8N (golgin A8 family member N)
- MTA1 (metastasis associated 1)
- FASTKD3 (FASTK mitochondrial RNA regulator 3)
- WASHC4 (WASH complex subunit 4)
- CCL3L3 (C-C motif chemokine ligand 3 like 3)
